Organism: Homo sapiens
Source: Harmonizome dataset CM4AI KOLF21J CRISPRi Gene Perturbation Atlas
Set type: gene perturbation
Association: gene-gene perturbation associations by differential expression of gene A following perturbation of gene B
Measurement: gene expression by RNA-seq

Increased expression (229):
CD5 SH2D6 TMEM191B CCL5 PAX6 TNC GABRA6 FLI1 KCNRG REN OR10A2 TOMM20L MAGEA2 CD93 PDE6C MYO7B SLC5A8 FAM167A KLRK1 TNFRSF6B AKR1C2 PGAM4 TRIM77 ADAMTSL2 ITIH2
FAM9B FGF4 PCDHGA12 CYP4B1 OR4E2 IRX4 CD226 MS4A12 HMX3 CRYGS RFX6 ABCG5 FSCN2 OR2AJ1 SLC28A3 KHDC3L DLX4 DPPA3 C8orf74 S100A1 C5orf46 ENPP7 CSNK2A2IP C15orf62 GATA6
GDF9 TAS1R1 ARHGAP15 VCX3A TACR2 SBSN CDSN SLC2A7 FRG2C GBP4 SPMAP2 REELD1 CIMAP1B LOC124906010 IHO1 DNAAF6 PPDPFL AJM1 PLAAT2 OR2L5 PDE1B HBA2 SYCP2 P2RY6 FABP9
TSSK4 GJA5 GJA3 KRTAP10-10 SIX1 ACTL8 ACOT1 PRB2 SCRT1 OR2AT4 ANXA10 OR7C1 NXPE4 ITK PTPRH GGT5 PRB4 CCDC116 PRND DPRX CYP1A1 SLC32A1 WFDC9 ADAM2 NPFFR1
NIPAL4 SNX31 ADGRA1 SYNE3 HSD17B13 HS3ST6 PMP2 C17orf107 CABP7 PALMD TMEM132D RBMXL2 DNAH12 MUCL1 EVPLL ITGAX DCN SLC25A34 TSPAN16 FAIM2 GPR149 BHLHA15 LY6G6C CRHBP GFRAL
LRRC3 TAT CYP26B1 GRIN3A PATE4 IL9R FGR AMN AMH ART1 RGR TAS2R43 PPP1R3G MLC1 C9orf50 TFDP3 GREM1 ABCD2 CARD6 AQP1 WFDC10A LST1 XCR1 IFITM10 MT1B
IL37 SLC51B ACSM5 TBC1D28 TRIM29 GRAP2 CLCNKA TEX38 GALNT15 TSEN15 TMEM213 TNFRSF13C MISP3 DUSP19 CILP2 CCDC91 CUL1 C19orf38 ARHGAP35 MESP1 NCR1 DUSP10 ELF4 BATF3 SYT7
ECHS1 PXK PIK3CA STC1 MED11 TMEM185B PDCD4 SEMA3A MCEE FCHO1 UNC119 MTHFSD ADK PELI2 ZNF585A NIBAN3 DDX25 SEC11C EPHA8 CSDE1 RAP1GAP2 IARS2 SMTNL2 RPA4 BPNT2
RAD23B ZMYM3 LMLN PIK3C2G NOP2 THRA EIF3C PDCD6IP RNF213 PPIG BAZ1A HS6ST1 ZIK1 EEF2KMT CCDC160 GATAD1 NONO CREB3L2 ATG9B NRM PRLR TUG1 ST3GAL2 SCYL1 DROSHA
NRDE2 C1QTNF4 TPST1 SF3B4

Decreased expression (142):
SMIM47, GNRHR, ATP1A4, NCEH1, MYL3, ITIH4, ZNF804A, EPHB3, C10orf90, MFNG, MFAP4, TMEM86A, KPNA7, PAG1, CYP46A1, TTBK1, SHD, OPRL1, YPEL4, CYP2C8, ANO3, KLB, CSF1, MPPED1, SERTAD4,
KLHL31, LOC390937, OR2A25, DPF3, SEMA6D, ZFP57, LYST, SERPINE1, CCDC158, KLK7, MLIP, FAM163A, PRDM6, CTXN2, CDC20B, C22orf42, ABLIM3, ARHGAP40, MAMLD1, TTLL10, CCDC170, SLITRK4, HNRNPL, FOXJ2, SYNRG,
ENPP5, GSG1L, TINCR, RGPD5, TRIM27, PIF1, SERF2, C1orf116, POLM, PELI1, ZNF296, SGO1, PSMA6, FZD5, TEX2, RNF123, DUOX1, MPDU1, GNG12, RNF187, SKP1, ACADSB, NPDC1, USP44, ADISSP,
TVP23C, SIN3B, CFL1, CDKN1C, PPP1R12B, MRPS21, SNCB, NUP93, AOPEP, SGK2, ACOX3, IFI16, HFE, AHRR, MANEAL, CAPN6, AQP4, RAB11FIP1, PTGER3, PCDH20, TMEM61, AFG3L2, GCHFR, ZMAT5, SPAG4,
MROH6, EPHA10, PKD2, TMEM178A, ANKRD10, C12orf76, VPS25, NOL4L, TMEM69, TIMM22, CHMP7, SUMO2, SULT1C4, OR52A1, NDUFC2, EFHC2, EVA1B, WNT5A, LRATD2, CYB5D1, S100A11, PWWP2B, ZNF316, FBXW10, GAREM1,
POFUT2, NAGS, PCDHB2, SNX21, MVB12B, RPL30, CLPB, BBLN, UNC80, ANKRD45, ATP6V1F, CRISPLD1, EFEMP2, ANGPT4, FAM13C, KLK8, GK

Gene set: TRAPPC6B
trafficking protein particle complex 6B. TRAPPC6B is a component of TRAPP complexes, which are tethering complexes involved in vesicle transport (Kummel et al., 2005 [PubMed 16025134]).[supplied by OMIM, Mar 2008] (NCBI Entrez Gene Database, 122553)
